Gene list: BUB1B knockdown 96h HA1E
Species: Homo sapiens
Database: Enrichr library L1000 Kinase and GPCR Perturbations
Set type: genes differentially expressed after knockdown, knockout, mutation or overexpression of the named gene
Resource: https://clue.io/

Up-regulated or higher (300):
LCN1, ARHGDIG, ETV1, C2CD3, ZKSCAN5, ATPAF2, MMP17, PCSK7, DBF4B, FSTL4, OMP, SLC2A11, ZNF222, LZTS1, ACSL6, INPP5K, CEP135, PRDM8, FSHB, SAFB, GLRA1, MAU2, ZNF419, EDEM1, ZNF696,
TBX10, IL23A, HOXB1, NRF1, BBS9, SIKE1, HOXA6, GLP2R, PPP4R2, CSTA, FAM204A, LSR, SCN2B, TBC1D22A, ZNF3, STAP2, ZFTRAF1, JPH3, CC2D1A, TEX41, SGSM2, ARHGEF12, LPAR2, RIOK3, ZNF274,
KDM5A, CXCL2, LRRC14, ADCY6, SSTR1, VENTX, CACNA1G, HTR4, HTR1A, CFAP74, CDADC1, SCN10A, TCF12, FNDC11, PQBP1, ALKBH4, DMWD, ABHD18, ADGRB3, RFX7, CHD9, COQ8B, RGR, RFX1, CDX4,
PIWIL2, PDE6A, TNKS2, GJA5, MSH4, BTN2A3P, RLBP1, CNNM1, HMGN5, MIP, H2BC11, FKRP, CYB561, EFR3B, DRD3, UTF1, IBA57, YY2, MSH3, ZNF45, IKBKE, OR2B6, PIDD1, CFAP410, FAM215A,
CSHL1, EPHA5, AGRP, EZH1, PAPPA2, IRGQ, EXTL1, TTBK2, TOP3B, FBXW10B, MYEF2, CSH2, AGFG2, TUBGCP4, GNRH1, DDOST, PTPN21, SNX1, NAA40, CRACDL, ADAMTSL4, RAG2, IFNA6, IDUA, FBXO42,
WNT1, UQCRB, ZNF362, S1PR5, ZNF235, CEACAM21, TTC23, MTNR1A, H4C7, CIRSR, SCAPER, MAP2K5, DNAJC8, VENTXP1, NEUROG3, CSH1, ALX3, ADCK2, TAF7L, ERAP2, HOXB8, TMEM80, DISC1, C3orf36, LY6G6E,
CALY, DOCK6, SEC14L4, LMAN2, RANBP10, TBX2, FBXL18, ZNF227, FGF23, ZNF614, HYDIN, HES2, DHX8, ELOA2, CCDC82, SPPL2B, GHRHR, ZNF177, NRG2, TLX3, FOXD2, KIF3C, GPKOW, POMC, LOC257152,
ZNF208, ZNF576, PCDHGA3, GH2, DOCK5, RGS12, CDX1, ACOX1, MASP2, PLOD3, AGL, PLEKHH3, TLL2, MCPH1, BCL9, ZSCAN12, HTR1D, VPS53, SPP1, GDNF, ZNF839, RBMXL2, FOXD3, ZNF224, APC,
LAMB4, CRY2, TRPC5, PPARG, LCMT2, GPER1, TRO, CNOT4, ZNF132, PITPNM3, COQ8A, KLHL20, ZNF41, ISG20L2, ETV3, DLGAP2, IFT27, RAB40AL, GABRG2, PCDHA5, P2RX6, NOS1, GNAI1, KIF3A, GRIA3,
IKZF4, KCNJ4, DOCK3, PCDHGA8, CCDC40, CMKLR2, ETFDH, HOXA11, ATP2B3, SDHD, PPP1R37, GPR4, METTL2B, NTSR2, PRO2964, ADRA1B, CDH20, MLN, MEGF8, PCDHA2, ASMTL-AS1, SUGP1, TTLL3, ZNF586, SMG1,
LUZP1, NFKBIL1, RABEP2, TF, BTN2A2, PYY, ANAPC2, GAPDH, GREM2, NKX2-5, ABCB11, DUSP6, GPX5, PCDHGA1, MR1, SMG6, MAGOH, HUS1, RBMY2FP, MAFB, PRDM16, MYO7B, NR5A1, ACSBG1, PPY2P,
CCT8L2, RS1, ADRA1A, SLC2A4, HNF4A, DLGAP1, HCRTR1, NEURL1, SEC31B, RXRB, DSTYK, ELP6, MUSK, GCM1, ADAM7, APOE, ZZEF1, ANGPT4, HSF4, SCRIB, GH1, MTUS2, ZNF7, CHRNA4, OR10C1

Down-regulated or lower (300):
ACAD10, ACADS, ADAM20, ADCY10, ADM2, ADRB3, AGFG1, AGRN, AIMP1, AIMP2, ALDH1B1, ALG12, ALLC, AMN, ARHGAP1, ARSD, ARVCF, ASIP, ASMT, B4GALT2, BCL2, BLVRA, BTBD7, BUB1, CAMSAP1,
CAPN11, CASR, CBL, CCDC186, CCN1, CCT8, CCZ1, CD44, CDC42EP2, CENPI, CENPO, CEP72, CFAP70, CGGBP1, CHAT, CHMP1A, CIZ1, CLASP2, CLCN1, CLTA, CNTNAP3B, CPLX2, CRCP, CRYBB2P1, CRYGB,
CSTF2, CT55, CUL4A, CUTC, CYLC1, DCAF1, DCC, DDAH1, DDX18, DGUOK, DHX34, DKFZP434C153, DLX6, DMAC2, DNPEP, DRG1, ECE2, EEF1A1, EHMT1, EIF4G2, EIF5A2, ENOPH1, ENTPD2, EPM2A, ERBB3,
ESRRA, EVI5, EXOSC2, EXOSC7, EYA3, FAM153A, FAM66D, FEV, FHL2, FRG1, GABRG3, GALK1, GART, GLRX3, GPATCH4, GPR45, GRIK3, GRM4, GSK3A, GSTT4, GTPBP1, GUCA1B, HABP4, HCFC1, HERC4,
HNRNPDL, HTR3B, IFNA10, IFNA21, IFNA7, IGHG1, IGLV6-57, IKZF2, IL11, IL24, IL5RA, KCNAB3, KIR2DL1, KLF17P1, KREMEN2, KRT37, KRT83, KRTAP5-9, LETM1, LFNG, LGI2, LIG3, LIMD2, LINC00474, LINC03124,
LOC100129250, LOC100507164, LOC100507284, LOXL2, LRRC37BP1, LRRC75B, MAPK4, MAPK8, MBD2, MCM3AP, MEFV, METTL13, METTL5, MGAT5, MKRN3, MMP25, MPP3, MRM1, MRPL9, MRPS18C, MTHFR, MTHFS, MTMR12, MYCNOS, MYL9,
MYOZ3, MYT1, NAA80, NACA, NACA2, NCLN, NCS1, NF2, NIF3L1, NIN, NKAIN1, NKX6-1, NOC4L, NOL6, NOP14-AS1, NPTXR, NPY5R, NR6A1, NT5M, NUDT7, NUP188, NUP88, ONECUT1, OR1F2P, OR7E24,
OTUD7B, OXCT2, PAK2, PCIF1, PCYT1B, PDCD2, PDLIM7, PIAS2, PKNOX1, PLA2G3, POLDIP2, POU2F2, POU3F1, POU4F2, PPARD, PPP1R26, PPP4R1, PPP6R1, PRDM4, PRIM1, PRORP, PSMD14, PTPRJ, PVT1, PWP1,
PYGO1, QPCTL, QRICH1, QTMAN, R3HDM1, RBM34, RECQL5, RIN1, RNASEH1, RNF2, RNPEPL1, RPL12, RPL18, RPL23A, RPL24, RPL30, RPL32, RPL37, RPL39, RPL41, RPL5, RPL6, RPL7A, RPL9, RPLP0,
RPS10, RPS12, RPS18, RPS23, RPS24, RPS27, RPS3A, RPS4X, RPS6, RPSA, RRP9, RTEL1, RUNX1, RUNX2, SBSPON, SCCPDH, SCLY, SEMA3B, SERPINE1, SIPA1L3, SLC12A4, SLC13A4, SLC15A1, SLC19A4P, SLC22A2,
SLC34A1, SLC5A12, SLC66A1, SLC66A3, SMYD5, SNRNP27, SP1, SPN, STK11, SUPT20H, SUZ12, SYNJ2, TAAR5, TAGLN, TARBP2, TCF20, TDRD1, TEX13A, TFDP3, TIMCC, TMEM238L, TNFAIP1, TNP1, TOP3A, TOR1A,
TPT1, TRMT9B, TSN, TUBA3C, TXNRD2, UBE2N, UCP3, ULBP1, ULK2, USP22, VPS33A, VPS4A, WDR4, WDR62, WDR77, WNT2B, WRNIP1, WSCD2, YIF1B, ZBTB14, ZHX3, ZMYM4, ZNF446, ZNF609, ZNF639
